Organism: Homo sapiens
Source: Enrichr library LINCS L1000 Chem Pert
Set type: genes differentially expressed after treatment with a drug or compound
Resource: https://clue.io/

Up-regulated or higher (91):
- ADRB2 (adrenoceptor beta 2)
- AGR2 (anterior gradient 2, protein disulphide isomerase family member)
- AKAP13 (A-kinase anchoring protein 13)
- ALDH9A1 (aldehyde dehydrogenase 9 family member A1)
- ALOX5AP (arachidonate 5-lipoxygenase activating protein)
- AQP7 (aquaporin 7)
- ARHGAP33 (Rho GTPase activating protein 33)
- ATOSB (atos homolog B)
- BCAR3 (BCAR3 adaptor protein, NSP family member)
- BNC2 (basonuclin zinc finger protein 2)
- CAD (carbamoyl-phosphate synthetase 2, aspartate transcarbamylase, and dihydroorotase)
- CDC42EP4 (CDC42 effector protein 4)
- CLEC7A (C-type lectin domain containing 7A)
- CLN3 (CLN3 lysosomal/endosomal transmembrane protein, battenin)
- CLOCK (clock circadian regulator)
- COL4A3 (collagen type IV alpha 3 chain)
- COX7A2 (cytochrome c oxidase subunit 7A2)
- COX7B (cytochrome c oxidase subunit 7B)
- CROCCP3 (CROCC pseudogene 3)
- CTBP2 (C-terminal binding protein 2)
- CTSE (cathepsin E)
- CXCR4 (C-X-C motif chemokine receptor 4)
- DICER1 (dicer 1, ribonuclease III)
- DKFZP434A062 (uncharacterized LOC26102)
- DTNA (dystrobrevin alpha)
- EAPP (E2F associated phosphoprotein)
- EIF3A (eukaryotic translation initiation factor 3 subunit A)
- EIF5A (eukaryotic translation initiation factor 5A)
- EPHA3 (EPH receptor A3)
- FASTKD5 (FASTK mitochondrial RNA regulator 5)
- H2BC8 (H2B clustered histone 8)
- HAVCR1 (hepatitis A virus cellular receptor 1)
- HBB (hemoglobin subunit beta)
- HNRNPL (heterogeneous nuclear ribonucleoprotein L)
- HTR5A (5-hydroxytryptamine receptor 5A)
- IDH2 (isocitrate dehydrogenase (NADP(+)) 2)
- IDH3A (isocitrate dehydrogenase (NAD(+)) 3 catalytic subunit alpha)
- IFIT2 (interferon induced protein with tetratricopeptide repeats 2)
- IFNA14 (interferon alpha 14)
- IFNA16 (interferon alpha 16)
- IFT74 (intraflagellar transport 74)
- IGHM (immunoglobulin heavy constant mu)
- IGHMBP2 (immunoglobulin mu DNA binding protein 2)
- IMPG1 (interphotoreceptor matrix proteoglycan 1)
- ITGA2 (integrin subunit alpha 2)
- ITGA5 (integrin subunit alpha 5)
- KCNJ12 (potassium inwardly rectifying channel subfamily J member 12)
- KCNK15 (potassium two pore domain channel subfamily K member 15)
- KDM3A (lysine demethylase 3A)
- KIAA0509
- KIAA0513 (KIAA0513)
- KIF15 (kinesin family member 15)
- KLF9 (KLF transcription factor 9)
- KRT19P2 (keratin 19 pseudogene 2)
- LILRA5 (leukocyte immunoglobulin like receptor A5)
- LILRB3 (leukocyte immunoglobulin like receptor B3)
- LMF2 (lipase maturation factor 2)
- LSM14A (LSM14A mRNA processing body assembly factor)
- LY75 (lymphocyte antigen 75)
- NMT1 (N-myristoyltransferase 1)
- NOX4 (NADPH oxidase 4)
- NQO2 (N-ribosyldihydronicotinamide:quinone dehydrogenase 2)
- NRSN2 (neurensin 2)
- NRTN (neurturin)
- OASL (2'-5'-oligoadenylate synthetase like)
- P2RY2 (purinergic receptor P2Y2)
- PDE6G (phosphodiesterase 6G)
- PEBP1 (phosphatidylethanolamine binding protein 1)
- PGAM1 (phosphoglycerate mutase 1)
- PLIN3 (perilipin 3)
- PLXNB2 (plexin B2)
- POU4F2 (POU class 4 homeobox 2)
- PPP1CA (protein phosphatase 1 catalytic subunit alpha)
- PRPF18 (pre-mRNA processing factor 18)
- PTMA (prothymosin alpha)
- PUS7L (pseudouridine synthase 7 like)
- PYGL (glycogen phosphorylase L)
- QKI (QKI, KH domain containing RNA binding)
- RASL10A (RAS like family 10 member A)
- RTN3 (reticulon 3)
- SHTN1 (shootin 1)
- SIRT3 (sirtuin 3)
- TAF1D (TATA-box binding protein associated factor, RNA polymerase I subunit D)
- TBC1D1 (TBC1 domain family member 1)
- TBX10 (T-box transcription factor 10)
- TJP1 (tight junction protein 1)
- WASHC3 (WASH complex subunit 3)
- XBP1 (X-box binding protein 1)
- XK (X-linked Kx blood group antigen, Kell and VPS13A binding protein)
- ZNF821 (zinc finger protein 821)
- ZNF83 (zinc finger protein 83)

Down-regulated or lower (49):
- ADAM10 (ADAM metallopeptidase domain 10)
- AIMP2 (aminoacyl tRNA synthetase complex interacting multifunctional protein 2)
- APOC4 (apolipoprotein C4)
- ARHGAP35 (Rho GTPase activating protein 35)
- ASGR2 (asialoglycoprotein receptor 2)
- BATF (basic leucine zipper ATF-like transcription factor)
- BRCA2 (BRCA2 DNA repair associated)
- CAPNS1 (calpain small subunit 1)
- CAPZB (capping actin protein of muscle Z-line subunit beta)
- CASP6 (caspase 6)
- CD40 (CD40 molecule)
- CDC45 (cell division cycle 45)
- CEP83 (centrosomal protein 83)
- CHRNG (cholinergic receptor nicotinic gamma subunit)
- CIB2 (calcium and integrin binding family member 2)
- COPZ2 (coat protein complex I subunit zeta 2)
- CPNE6 (copine 6)
- CROCC (ciliary rootlet coiled-coil, rootletin)
- CYP2J2 (cytochrome P450 family 2 subfamily J member 2)
- DKC1 (dyskerin pseudouridine synthase 1)
- DPY19L2P2 (DPY19L2 pseudogene 2)
- DSG2 (desmoglein 2)
- EIF4E2 (eukaryotic translation initiation factor 4E family member 2)
- EPHA7 (EPH receptor A7)
- ERC2-IT1 (ERC2 intronic transcript 1)
- ETHE1 (ETHE1 persulfide dioxygenase)
- FOXJ3 (forkhead box J3)
- GZMB (granzyme B)
- HCG4 (HLA complex group 4)
- HEMK1 (HemK methyltransferase 1, mitochondrial release factors N(5)-glutamine)
- HGFAC (HGF activator)
- HSPA8 (heat shock protein family A (Hsp70) member 8)
- HSPD1 (heat shock protein family D (Hsp60) member 1)
- LINC01565 (long independently transcribed non-coding RNA 1565)
- MAP7 (microtubule associated protein 7)
- MTHFD2 (methylenetetrahydrofolate dehydrogenase (NADP+ dependent) 2, methenyltetrahydrofolate cyclohydrolase)
- MYDGF (myeloid derived growth factor)
- NIT1 (nitrilase 1)
- PCLAF (PCNA clamp associated factor)
- PMP22 (peripheral myelin protein 22)
- PNLIPRP2 (pancreatic lipase related protein 2 (gene/pseudogene))
- PTPN6 (protein tyrosine phosphatase non-receptor type 6)
- PVRIG (PVR related immunoglobulin domain containing)
- RARB (retinoic acid receptor beta)
- SEC22B (SEC22 homolog B, vesicle trafficking protein)
- SKIC2 (SKI2 subunit of superkiller complex)
- WDR26 (WD repeat domain 26)
- YME1L1 (YME1 like 1 ATPase)
- ZSCAN2 (zinc finger and SCAN domain containing 2)

Gene list: CPC006 RKO 6H-m-3m3fbs-80.0
